BRD-K54606188_(+)-JQ1_HCC515_24_h_0.04_um
Homo sapiens, Harmonizome dataset LINCS L1000 CMAP Signatures of Differentially Expressed Genes for Small Molecules

Set type: small molecule perturbation
Association: gene-small molecule associations by differential expression of gene following small molecule perturbation
Measurement: gene expression by L1000 assay

Increased expression (86):
1060P11.3 AK1 AKR7A2 ALDH2 ALDH3A2 APLP2 ARHGEF12 ATP2B1 BNIP3L C14orf132 CALM1 CAP1 CAP2 CCDC92 CD24 CD59 CD9 CHI3L1 CIRBP CLGN CPNE3 CYP4B1 CYTL1 DHCR24 DKK3
DLD DSP DUSP10 EIF4G3 ENAH EPHX1 FKBP1B FN1 GABARAPL2 GLO1 GPX4 H1-2 H2AC6 H2BC12 H2BC12L H2BC21 H3C10 H4C8 HK1 HMOX1 HSD17B4 IFI27 LAMP2 LAPTM4B LDOC1
MAP1LC3B ME1 MT1X NEBL NFATC3 PAPSS1 PNN POLD4 PPP3CA PRAF2 PRDX2 PSENEN RGS4 RHOA RTN3 S100A2 SCAND1 SDCBP SGCB SH3BGRL3 SHC1 SQSTM1 STXBP1 SYT11 TKTL1
TM7SF2 TMEM50A TPD52L1 TPST2 TRIM33 TUBA1A TXNRD1 UCHL1 VCL WIF1 XIST

Decreased expression (99):
- LTF (lactotransferrin)
- S100P (S100 calcium binding protein P)
- MKI67 (marker of proliferation Ki-67)
- BATF3 (basic leucine zipper ATF-like transcription factor 3)
- EIF5A (eukaryotic translation initiation factor 5A)
- CCL2 (C-C motif chemokine ligand 2)
- ANK2 (ankyrin 2)
- LGALS3BP (galectin 3 binding protein)
- MYC (MYC proto-oncogene, bHLH transcription factor)
- SFRP4 (secreted frizzled related protein 4)
- PCLAF (PCNA clamp associated factor)
- IGF2BP3 (insulin like growth factor 2 mRNA binding protein 3)
- GEMIN4 (gem nuclear organelle associated protein 4)
- PLAC8 (placenta associated 8)
- PLK1 (polo like kinase 1)
- RGS2 (regulator of G protein signaling 2)
- PLAAT4 (phospholipase A and acyltransferase 4)
- CEACAM5 (CEA cell adhesion molecule 5)
- TMEM97 (transmembrane protein 97)
- CEACAM6 (CEA cell adhesion molecule 6)
- MZB1 (marginal zone B and B1 cell specific protein)
- PSMB8 (proteasome 20S subunit beta 8)
- NR2F2 (nuclear receptor subfamily 2 group F member 2)
- CCNB2 (cyclin B2)
- SPATS2L (spermatogenesis associated serine rich 2 like)
- FHL2 (four and a half LIM domains 2)
- RRM2 (ribonucleotide reductase regulatory subunit M2)
- BIRC5 (baculoviral IAP repeat containing 5)
- CCNA2 (cyclin A2)
- KLF4 (KLF transcription factor 4)
- VCAN (versican)
- CEP55 (centrosomal protein 55)
- IFI16 (interferon gamma inducible protein 16)
- RGS5 (regulator of G protein signaling 5)
- MYH11 (myosin heavy chain 11)
- GBP1 (guanylate binding protein 1)
- HK2 (hexokinase 2)
- IGF1R (insulin like growth factor 1 receptor)
- SNX10 (sorting nexin 10)
- POSTN (periostin)
- NRN1 (neuritin 1)
- CLEC2B (C-type lectin domain family 2 member B)
- APOD (apolipoprotein D)
- FOXM1 (forkhead box M1)
- GALNT6 (polypeptide N-acetylgalactosaminyltransferase 6)
- RAB20 (RAB20, member RAS oncogene family)
- CDK18 (cyclin dependent kinase 18)
- RCN1 (reticulocalbin 1)
- RSL1D1 (ribosomal L1 domain containing 1)
- GAL (galanin and GMAP prepropeptide)
- BDH1 (3-hydroxybutyrate dehydrogenase 1)
- SERPINB2 (serpin family B member 2)
- NMI (N-myc and STAT interactor)
- PYCR1 (pyrroline-5-carboxylate reductase 1)
- CHST2 (carbohydrate sulfotransferase 2)
- SLC1A3 (solute carrier family 1 member 3)
- TFF3 (trefoil factor 3)
- IGKC (immunoglobulin kappa constant)
- PAICS (phosphoribosylaminoimidazole carboxylase and phosphoribosylaminoimidazolesuccinocarboxamide synthase)
- ITM2A (integral membrane protein 2A)
- IGHM (immunoglobulin heavy constant mu)
- SPTBN1 (spectrin beta, non-erythrocytic 1)
- STEAP1 (STEAP family member 1)
- JCHAIN (joining chain of multimeric IgA and IgM)
- TRIM14 (tripartite motif containing 14)
- TLCD3A (TLC domain containing 3A)
- LGALS2 (galectin 2)
- TFF1 (trefoil factor 1)
- TYRO3 (TYRO3 protein tyrosine kinase)
- GSDME (gasdermin E)
- IGLJ3 (immunoglobulin lambda joining 3)
- HOXB7 (homeobox B7)
- ERAP2 (endoplasmic reticulum aminopeptidase 2)
- EPHA3 (EPH receptor A3)
- KIF14 (kinesin family member 14)
- GRIA2 (glutamate ionotropic receptor AMPA type subunit 2)
- TMED3 (transmembrane p24 trafficking protein 3)
- CD48 (CD48 molecule)
- GINS2 (GINS complex subunit 2)
- MARCKS (myristoylated alanine rich protein kinase C substrate)
- NIBAN1 (niban apoptosis regulator 1)
- ELP5 (elongator acetyltransferase complex subunit 5)
- LUM (lumican)
- MELK (maternal embryonic leucine zipper kinase)
- FKBP11 (FKBP prolyl isomerase 11)
- IGKV1-5 (immunoglobulin kappa variable 1-5)
- DTL (denticleless E3 ubiquitin protein ligase adapter)
- COL4A2 (collagen type IV alpha 2 chain)
- IGL (immunoglobulin lambda locus)
- MCM2 (minichromosome maintenance complex component 2)
- HMGA1 (high mobility group AT-hook 1)
- CASP7 (caspase 7)
- POLE2 (DNA polymerase epsilon 2, accessory subunit)
- IGF1 (insulin like growth factor 1)
- DBF4 (DBF4-CDC7 kinase regulatory subunit)
- IGFBP3 (insulin like growth factor binding protein 3)
- CXCL1 (C-X-C motif chemokine ligand 1)
- FBLN1 (fibulin 1)
- APOBEC3B (apolipoprotein B mRNA editing enzyme catalytic subunit 3B)
